Organism: Homo sapiens
Source: Enrichr library LINCS L1000 Chem Pert Consensus Sigs
Set type: genes differentially expressed after treatment with a drug or compound
Resource: https://maayanlab.cloud/sigcom-lincs/#/Download

Up-regulated or higher (246):
SAP30, TGFA, RAMP1, ARHGAP29, KRT13, ESR1, ACTG2, ALDH1A1, FTO, CALHM2, CSTA, VPS28, RIPK4, CUTA, NCAPD3, MAGEA12, PDK4, ABCG2, ADGRG2, SYT1, HS3ST1, ZNF652, DKK1, BBIP1, CCL18,
TUBB3, GTPBP8, CGRRF1, CCNB1, THYN1, CALD1, LYST, PEG10, MAGEB2, EIF5A, DCBLD2, TMEM260, TM4SF1, STEAP1, NMRK1, ZNF721, PEG3, RSRP1, TNC, POLG2, ISG15, CDKN3, NR2F2, KCNJ16, SMC1A,
DSP, GATM, PIP, PCGF2, NCAM1, NTS, RELN, NR0B1, ASPH, SSX1, LGMN, GNG11, PCP4, CCNF, KAT2B, LSM2, RPA3, PLAAT4, LIFR, STC1, CSAD, SORBS2, GREM1, FOSB, BTG1,
PLK2, AKT3, DUSP5, PBX3, HSBP1, BRD2, CHEK1, ARL3, SNRPG, ACLY, TFPI, LMO2, SNAP25, TUBB, SHTN1, MTCL2, ZNF331, CAV2, BEX1, MEIS1, MYBL1, SLC4A4, SLC27A5, FGFR2, TPRKB,
MARCKSL1, BBX, RGS4, QPCT, ATG3, COX17, GRIA2, TKTL1, TENT5C, GPNMB, PENK, NR4A2, EVL, SPA17, NETO2, EEF1D, RTN1, PCSK1, OAS1, DUSP2, IFT20, NMB, UCHL1, CYBA, CRIP2,
CDH2, PTTG1, IFIT1, SERPIND1, ISL1, AHR, BHLHE41, HMGN2, ENY2, TENT5A, PFDN5, IGF2BP3, TSPAN4, ABHD2, UBE2S, GSTZ1, G3BP1, GAD1, CHN2, AFF1, CYP1A1, HMGB3, HSD17B6, ASXL2, YPEL1,
PDCD4, ESD, ICA1, PAPSS2, CAV1, RAB27A, GOLGA8H, PPARG, PSMB9, CES1, SCG5, HOXC10, UPK1B, RGS17, GCA, STAR, ITGB3, IFI6, SPARC, ANXA1, COTL1, INSM1, TBC1D31, ZBTB18, NID2,
LRRC37A3, KYNU, RDX, CD96, PITPNC1, RBBP4, AGTR1, HHEX, TSPAN31, KRT19, GREB1, SCML1, CHGB, STIMATE, GOLGA8A, NME5, MRPL40, TUBA1A, SGK1, CXCL8, C7, TBXA2R, SCG3, TRPM4, ADD3,
MT2A, DHRS2, ACP5, NR1H2, WASF1, MYCL, MAT2B, MAGEA3, PTGES3, C5, LONP2, CHEK2, IGFBP2, APOBEC3B, ADCY1, ZFPM2, C1GALT1C1, HOXC6, FGF13, ATP8B1, NR1D2, COCH, CFB, SC5D, AKAP12,
INA, RNF125, ELOVL2, MAGEA6, ABHD6, GNAS, SPATS2L, CD200, SAR1A, SLC35A5, PAN2, GC, ANG, HMG20B, NUP93, TFPI2, BANK1, CASP2, PSMB3, DIRAS3, CDK5RAP3

Down-regulated or lower (249):
NT5DC2, KLK5, LRPPRC, NINJ2, PPFIA1, GAB2, ISLR, BTG2, AHCYL2, AKR1C3, RSU1, SLC35D1, GPC3, TPD52L1, GBP1, ANOS1, TYMP, GSPT2, SLC2A1, NELL2, RXRA, AOC1, JCHAIN, CORO1A, STAM,
ACVR1B, ZNF91, CDA, CHAC1, SLC7A1, DSG1, TPSB2, ECM1, LAPTM5, ZBED1, YTHDF1, FRS2, RASSF2, STAT3, APBB2, LAMP3, HSDL2, FBN2, CES2, PLBD1, SERPINB5, SERPINB3, DCN, MN1, CLDN10,
ZEB1, CANT1, IL32, CRISP3, METTL17, OGFRL1, EZR, IGFBP5, GPRC5A, PIP5K1B, ISOC1, PDGFRA, TLK2, CD55, LMO3, LTF, ID3, P3H2, RNF24, CKB, GASK1B, CD34, KRT16, CXCL14, CHST15,
MYH14, CSF2RB, CHST3, CA12, UGT2B17, MGLL, MAOB, TNNC1, TPSAB1, AK1, CYTIP, MECOM, ZNF512B, PDZK1IP1, MICAL2, PLAGL2, HBD, EIF1AY, POSTN, AHNAK2, SLC7A5, IRAK1, INAVA, DCHS1, HLA-DQB1,
CALML3, GPM6B, CELF2, SCNN1A, SELENBP1, ESF1, VSIG4, SLC38A1, HACD1, SNX5, SPON1, S100A14, EBNA1BP2, QKI, S100A12, RGCC, IFRD2, PIEZO2, GJA1, DRAM1, LUM, KRT6A, MID1IP1, SPARCL1, DNAJA3,
NXN, SLN, COL3A1, RFTN1, FBLN1, EGFL6, LDHB, ACKR3, LYZ, MFAP5, RHOD, LEF1, DENND1B, CTDSPL, S100A9, PLEKHA5, SLC39A8, CD93, GUCY1A1, SOSTDC1, UBQLN2, SPOCK2, KDM5D, AGT, NOTCH1,
BTNL8, FLNC, SFRP1, EGLN3, MOXD1, ZNF395, BCL3, CDS2, PFKM, ELN, RELB, F3, KRT1, ANGPTL2, LRRC15, BMP2, ASAP3, NCOR2, SGCG, ALOX5AP, GSTP1, CD53, PGGHG, NID1, SRPX,
FOXO1, SYNPO, MME, GOLIM4, AUTS2, SNRPB, C1R, DSG3, SPRY1, KRT14, CA2, DLC1, LOX, PRODH, SAMSN1, LMO4, RGL1, S100A8, SOX9, ABLIM1, ALDH2, SHANK2, EFEMP1, COL5A1, FLG,
VEGFA, FASTKD1, MT1M, FOLR1, PI3, COLEC12, CHI3L1, KRT6B, HBB, HEPH, CLTB, IGSF3, TP53I3, HOPX, DSC3, NDRG1, SLPI, SLC6A8, PLAGL1, S100P, SLC39A14, NDEL1, DNMT3A, GAL, RUNX1,
FABP7, MFAP2, HCLS1, FASTKD5, BIN1, CD46, CTSH, KLK7, PXDN, ZFP36L2, MAGED1, TRIM22, DSC1, MAN2A1, ENAH, PSTPIP2, SOD2, CCL8, SERPINB9, RETREG1, HPGDS, MXRA5, FBLN2, ACOT9

Gene list: Guaiacol
